CPC007 VCAP 6H-mls-0315926 mls-0315926-10.0
Homo sapiens, Enrichr library LINCS L1000 Chem Pert

Set type: genes differentially expressed after treatment with a drug or compound
Resource: https://clue.io/

Up-regulated or higher (29):
BNIP3, DLEC1, DMP1, EZH2, FGFR4, HMOX1, HSPG2, IFNGR1, IL12A, ITPR3, KCNA5, KLHL9, KRT6A, NEUROD6, NOX1, NPAS2, NR4A2, NRIP3, OAS1, PHACTR1, PRAMEF12, PRR16, PTMA, RB1, SYNRG,
TCF3, TCFL5, TSKU, ZNF10

Down-regulated or lower (17):
CRB1, APOE, BABAM2, REX1BD, PAK4, PLS1, CREBBP, BAX, CALM1, CHN2, BNC2, FN1, MIF, CALHM2, CYP39A1, BTF3, ERAP1
